Organism: Mus musculus
Source: Enrichr library HDSigDB Mouse 2021
Set type: gene signatures collected for Huntington's disease research
Resource: https://www.hdinhd.org/

Genes (61):
Tmem141, Chpt1, Mrpl18, Ldhd, Pabpc4, Prdx5, Gchfr, Slc25a26, Polr2j, Cog6, Rsl24d1, Atpaf2, Rab5a, Naprt, Fahd2a, Gzmm, Tnnt1, Tbc1d10c, Tnni3k, Cenpa, Kmt5a, Echdc3, Dbt, Kcnip2, Ulk2,
Cycs, Rom1, Scube2, Cryba4, Akap7, Spryd4, Pgm5, Guk1, Igsf1, Acad8, H2bc12, Dpy30, Fbxl22, Spryd7, Hjv, Arhgef19, Acads, Acy3, Oplah, Hcn2, Apip, Mreg, Ano10, Fam234a, Foxred1,
Scn4b, Mrpl4, Srl, Rab11fip3, Dtna, Nutf2, LTO1, Pfkl, Pgap2, Entpd4, Rnf5

Gene set: Up-regulated Genes In The Heart Of Dox Treated FRDAkd Mice After 8 Wk Rescue Vs Not Rescued Mice GSE98790
Study: GSE98790
